Organism: Homo sapiens
Source: Enrichr library Sciplex Drug Perturbation Signatures 2025
Set type: genes differentially expressed after treatment with a drug or compound
Resource: https://jaspar.elixir.no/

Up-regulated or higher (500):
ABTB3, ACTG1, ACTN4, AFF4, AGR2, AHI1, AKR1B10, AKR1C2, ALDH1A1, ALG5, ALKBH5, ALMS1, ANAPC7, ANKRD16, ANKS1A, ANXA1, ANXA2, AP1G1, AP1S3, APPBP2, AREG, ARHGAP11B, ARHGAP12, ARHGAP17, ARHGAP21,
ARHGAP35, ARHGAP42, ARID4B, ARL15, ARL4C, ARL6IP1, ARPC3, ASPM, ATG7, ATP1A4, ATP5F1B, ATRAID, ATXN1, B4GALT5, BAZ1A, BAZ1B, BIRC5, BLMH, BMP1, BMPR2, BRK1, BSG, C2CD3, CAB39, CACNB4,
CALU, CAMK2G, CAPN2, CARS1, CASK, CAVIN1, CBX5, CCNI, CCT3, CCT7, CD151, CD44, CDC25B, CDC27, CDIN1, CDR2, CDYL, CEACAM6, CENPE, CENPF, CENPP, CEP192, CEP55, CERS6, CGGBP1,
CHLSN, CKAP4, CKAP5, CLASRP, CLTC, COL4A2, COL5A2, COMMD10, CORO1C, COX8A, CPPED1, CRADD, CSGALNACT1, CXXC1, CYCS, CYP20A1, CYRIB, DAG1, DBI, DCAF1, DCTN5, DDR1, DDX1, DDX5, DDX56,
DEPDC1B, DGKG, DHCR7, DHX29, DIAPH3, DMXL1, DNAJB12, DNAJC5, DNAJC7, DNAJC9, DOCK10, DOCK5, DST, DTL, DYNC1H1, DYNC2I1, EDEM3, EFCAB14, EFR3B, EFTUD2, EGFL7, EGLN1, EIF4B, EIF4G1, EIF5AL1,
ELF3, ELOF1, ELOVL6, EMP3, ENAH, ENO1, EYA4, FADS2, FAF1, FAM222B, FANCI, FBXL7, FBXO46, FCHSD2, FKBP4, FLNA, FLOT2, FOXJ3, FTH1, FTL, FTO, GAA, GALK2, GAPDH, GART,
GCLC, GCLM, GDE1, GEMIN5, GINS1, GLG1, GLIS3, GNA11, GNB1, GOLGA2, GOLGA4, GPAT3, GPC6, GPHN, GPX2, GSK3B, GTF2IRD1, GTSE1, H1-10, HEATR1, HECW1, HERC1, HEXA, HFE, HGD,
HMGB1, HMGCS1, HMGN1, HMGXB3, HRNR, HSP90AA1, HSP90AB1, HSP90B1, HSPG2, HUWE1, IDH3A, IFT52, IGF1R, IGSF11, IGSF3, IQCB1, IQGAP1, IRS2, ITGB1, ITGB3BP, ITGB5, JADE1, JADE2, JAK1, JARID2,
JPT1, JUP, KCTD1, KDELR1, KDM3B, KIF18A, KIF21A, KLF5, KMT2A, KPNA3, KPNB1, KRCC1, KRT18, KRT7, KRT8, KRT81, KRTAP11-1, KTN1, LAPTM4B, LDLR, LGALS1, LIMCH1, LMAN2, LMF2, LNPK,
LRP5, LRRFIP1, LUC7L, MACF1, MAP1B, MAP2K3, MARK2, MARK3, MAVS, MBTD1, MCM4, MCRS1, METTL14, METTL8, MGST1, MKI67, MLF2, MLLT3, MORC4, MPG, MPRIP, MRPL41, MRPL45, MRPS35, MRPS5,
MSL1, MTCL1, MTCL2, MTIF2, MYH9, MYO1B, MYO5C, MYOF, NAA25, NACA, NAGLU, NAMPT, NCAPD2, NCAPD3, NCOA3, NDUFA13, NDUFAB1, NEIL3, NEMF, NLN, NME4, NPM1, NPRL3, NPTN, NR2F2,
NR3C1, NRCAM, NRG4, NUDT5, OSBPL10, OSBPL8, OSGIN2, P4HB, PACSIN2, PAFAH1B1, PAICS, PALS2, PBX1, PCDH9, PCDHB16, PCSK5, PCYOX1, PDIA6, PDLIM5, PDS5B, PERP, PFN1, PHF20, PHKA1, PIK3C2A,
PKM, PLA2G4A, PLEC, PMEPA1, POLDIP3, POLE, POLR1A, POLR3A, POTEF, POU2F1, PPIA, PPM1G, PPP2R5E, PPP3CA, PPP3CB, PPP6R3, PRKCE, PRKDC, PROC, PROCR, PRPF40A, PRR11, PRRC2B, PRRC2C, PRXL2A,
PSMA5, PSMB3, PSMD8, PTGES3, PTMA, PTMS, PTPN11, PTRH2, PUM3, PYCR3, QTMAN, RAB10, RABEP1, RABL6, RAP1GAP, RAP1GDS1, RAPH1, RBM22, RBM28, RBM47, RBPMS, RC3H1, RC3H2, RECQL, REEP5,
RFC2, RFC3, RGS17, RHOBTB1, RNASE1, RNF10, RPL10A, RPL11, RPL15, RPL18, RPL19, RPL27A, RPL37A, RPL39, RPLP1, RPLP2, RPN2, RPS13, RPS15, RPS17, RPS19, RPS20, RPS6, RPS8, RRBP1,
RTN3, RUVBL2, S100A10, S100A4, S100A6, SBNO1, SCAMP3, SCD, SCFD2, SELENOF, SELENOI, SERF2, SERPINE1, SETX, SFPQ, SH2D4A, SH3RF1, SHCBP1, SIK3, SKIC3, SLC1A5, SLC25A15, SLC25A3, SLC25A5, SLC31A1,
SLC3A2, SLC6A6, SMARCA1, SMC4, SMG1, SMIM14, SMIM44, SMURF1, SMYD4, SNRNP200, SNRPA, SNRPB, SNX13, SRC, SRGAP1, SRP72, ST13, STAM2, SUCO, SYPL1, TBC1D9B, TBL1X, TBX18, TCF7L2, TFAP2A,
TGFBR3, THADA, TIAL1, TIMELESS, TKT, TM4SF1, TM9SF3, TMBIM6, TMED3, TMEM245, TMEM65, TMOD3, TMPO, TMSB4X, TMX1, TNIK, TOMM20, TOP2A, TOR1A, TPD52, TPM1, TPM3, TPT1, TPX2, TRAM1,
TRAM2, TRAPPC9, TRIM14, TRIM16, TRIM28, TRMT61B, TRNP1, TSR1, TTF1, TUBB, TXN2, TXNRD1, UBE2E3, UBE2G2, UBE2S, UBL4A, UBN1, UBN2, UBTF, UIMC1, URGCP, USP15, USP33, USP34, USP53,
UTP14C, VPS35, VPS72, WDFY3, WDHD1, WDR43, WDR62, WDR70, WIPF1, WIPF2, XPOT, XRCC6, YAP1, YWHAB, YWHAE, ZBTB35, ZC3HAV1, ZFAND5, ZFC3H1, ZFR, ZFYVE16, ZNF710, ZNF75A, ZNF81, ZNFX1

Down-regulated or lower (500):
AACS, ABCC3, ABR, ACACA, ACBD3, ACOT9, ADCY8, ADNP, ADPGK, AFF1, AGAP1, AGFG1, AK1, AKR1C1, AKT3, AMBRA1, ANKH, ANKIB1, ANKRD13C, ANKRD28, ANKRD44, ANO10, ANP32A, ANTXR1, APBB2,
APP, AQR, ARHGAP26, ARHGEF28, ARHGEF3, ARID2, ASH1L, ASPH, ATG10, ATP13A1, ATP1B3, ATP9A, ATRN, ATRX, ATXN10, ATXN2, AUH, AVL9, AVPI1, AXL, BABAM2, BAIAP2L1, BICC1, BICD1, BIN3,
BLTP2, BMPR1A, BNC2, BPTF, BRAF, BRD4, BTG1, C2CD5, CA12, CACNA1D, CACNA2D1, CAMK1D, CARHSP1, CASD1, CATSPER2, CCM2, CCNT1, CD59, CD99L2, CDC123, CDC42BPB, CDC42SE2, CDK5RAP2, CEP135, CEP89,
CHD1, CHD1L, CHFR, CHMP1A, CLASP1, CLASP2, CLIP1, CLMN, CMIP, CNKSR2, CNKSR3, CNTN1, CNTNAP3B, COL4A4, COPE, COQ10B, CPEB2, CPNE4, CPT1A, CSTPP1, CTBP2, CTNNA1, CTNND1, CTPS2, CTSD,
CUEDC1, CUL1, CUX1, CYP24A1, CYSTM1, DAND5, DBF4, DCAF10, DCAF7, DCBLD2, DDX50, DDX52, DENND1A, DENND4C, DENND5A, DEPDC5, DERA, DHTKD1, DHX57, DICER1, DIP2C, DIS3L, DNAAF9, DNAJB14, DNAJC11,
DNM1, DNMT3A, DSTN, DYNC1LI1, EFNA5, EHBP1, EHMT1, EIF3M, EIF4G3, ELL2, ELMO1, EML4, EMP2, ENOSF1, ENOX2, ENSA, EPB41L1, EPB41L5, ERBIN, ERC2, ERCC6L2, ERRFI1, ESF1, EVA1C, EVI5,
EXOC2, EXOC4, EXOC6B, EZH1, EZR, FAM107B, FAM13B, FARS2, FBXO11, FBXO17, FBXO28, FGA, FGD4, FGD6, FGG, FLVCR1, FN1, FNBP4, FNDC3B, FOSL1, FOXK2, FOXP1, FUS, FZR1, GALNT10,
GALNT15, GCC2, GFPT1, GGNBP2, GINM1, GMDS, GNAI2, GNAQ, GNE, GNG12, GOLGB1, GOLM1, GOLPH3L, GPATCH8, GPCPD1, GPRIN3, GRAMD1A, HDAC8, HDLBP, HERC2, HERC4, HIF1A, HIP1, HKDC1, HM13,
HORMAD1, IARS1, IFT56, IGFBP4, IMMP2L, IMMT, IRF2BPL, ITCH, ITFG1, ITGA3, ITM2B, ITSN1, JMJD1C, KANSL1, KATNBL1, KIAA0232, KIAA0319, KIF13A, KIF13B, KIF3A, KIRREL1, KLF7, KMT2E, KMT5B, KRIT1,
KYNU, LAMB1, LARP1, LARP4B, LGALS12, LGSN, LIPH, LLGL2, LMBR1, LPAR1, LPCAT3, LPGAT1, LPP, LRMDA, LRPPRC, LUZP1, MACROD2, MAML1, MAN2A1, MAP3K2, MAP3K9, MAP4, MAP4K5, MBD5, MCM3AP,
MCU, MDM2, MDN1, MEF2A, MELK, METTL15, MGLL, MGST3, MIA3, MKLN1, MLPH, MNAT1, MORF4L1, MRE11, MRPS18B, MSI2, MUC5B, MYADM, MYCBP2, MYLK, MYO1E, MYO9A, NBEA, NCOA1, NCOA6,
NEDD4, NEDD9, NF1, NFAT5, NFATC2IP, NFATC3, NFE2L2, NLK, NPAS2, NQO1, NRDC, NRG1, NRP1, NSD3, NSMCE2, NT5C2, NTN4, NTRK3, NTS, NUFIP2, NVL, OSBPL3, OSMR, P3H4, PAN3,
PAPPA, PAQR5, PARD3, PARD3B, PAWR, PCED1B, PCMTD1, PCNP, PCNX2, PDE10A, PDE4B, PDE7A, PDE8A, PDE8B, PHGDH, PHKB, PI4KA, PIBF1, PICALM, PLAUR, PLCH1, PLD3, PLEKHH2, PLPP1, PLSCR4,
PLXNB2, POC1B, PON2, PPIB, PPP1CB, PPP1R21, PPP4R1, PRKCA, PRKCSH, PRPF8, PSMA4, PSMD12, PSMD7, PTGR1, PTPN12, PTPN3, PTPN4, PTPRJ, PTPRM, PUM2, PYGB, R3HDM1, R3HDM2, RAB1A, RAB3GAP2,
RAB6A, RAI1, RALGAPA1, RALGPS2, RAP1B, RARRES1, RBBP4, RBFOX2, RBFOX3, RBM14-RBM4, RBM33, RBM39, RCOR1, REPS1, RHPN2, RIC8B, RNF149, RNF213, RNF24, RPGR, RPL13A, RPS11, RPS14, RPS6KB1, RPTOR,
RSF1, RSL24D1, RTN4, SBF2, SCARB1, SERINC5, SETBP1, SF3B1, SGMS1, SH3D19, SH3KBP1, SHANK2, SHLD1, SLA2, SLC12A6, SLC20A2, SLC22A23, SLC23A1, SLC25A2, SLC35F3, SLC38A2, SLC39A11, SLC7A5, SMAD2, SMYD3,
SND1, SPAG9, SPATS2L, SPG11, SPIDR, SPRED1, SQSTM1, SREBF1, SRPK2, SRSF11, SRSF4, SSH2, ST3GAL2, ST6GAL2, ST8SIA4, STAT3, STAT6, STIM2, STK38L, STRA6, STRN, SUPT6H, SVIL, SYAP1, SYNJ2,
SYT1, TACC2, TASOR2, TATDN1, TBC1D5, TBC1D8, TBK1, TBL1XR1, TCERG1, TENT4A, TEX2, TFCP2, TFPI, TGOLN2, THRB, THSD4, THSD7A, TLK1, TLK2, TM4SF20, TMED10, TMEM117, TMEM63A, TMTC2, TMTC3,
TNFRSF10B, TOP6BL, TRIO, TRPM7, TSC22D1, TSPAN14, TTC17, TTC28, TUBGCP5, UACA, UBE2E2, UBR5, USP25, USP36, USP45, VAV2, VEZT, VGLL4, VPS13A, VPS13B, VPS13C, VPS54, VSIG10, VWA8, WDR44,
WDR59, WDR82, WWOX, WWP2, XPO1, YWHAQ, YWHAZ, ZBTB1, ZBTB20, ZBTB38, ZBTB7A, ZCCHC7, ZFAND6, ZKSCAN1, ZMYM2, ZNF148, ZNF280D, ZNF518A, ZNF573, ZNF609, ZNF638, ZNF644, ZNF652, ZRANB3, ZSWIM6

Gene set: A549 GANDOTINIB 100NM 24H
